Gene list: MGS873 Murine age3wk myoblast LunMyoD shRNA treated v WT GSE68842
Species: Mus musculus
Database: Enrichr library SysMyo Muscle Gene Sets
Study: GSE68842
Set type: genes differentially expressed in disease samples or models against controls
Resource: http://sys-myo.rhcloud.com/

Up-regulated or higher (123):
- Parp12 (poly (ADP-ribose) polymerase family, member 12)
- Plxdc2 (plexin domain containing 2)
- Dusp6 (dual specificity phosphatase 6)
- Pvr (poliovirus receptor)
- Bcl2l1 (BCL2-like 1)
- Rell1 (RELT-like 1)
- Galnt7 (polypeptide N-acetylgalactosaminyltransferase 7)
- Rab32 (RAB32, member RAS oncogene family)
- Tmem231 (transmembrane protein 231)
- Ak5 (adenylate kinase 5)
- Prom1 (prominin 1)
- Psrc1 (proline/serine-rich coiled-coil 1)
- Scn1b (sodium channel, voltage-gated, type I, beta)
- Slc35d2 (solute carrier family 35, member D2)
- Ephx1 (epoxide hydrolase 1, microsomal)
- Sfmbt1 (Scm-like with four mbt domains 1)
- Cbr3 (carbonyl reductase 3)
- Tmem98 (transmembrane protein 98)
- Fos (Fos proto-oncogene, AP-1 transcription factor subunit)
- Dglucy (D-glutamate cyclase)
- Sash1 (SAM and SH3 domain containing 1)
- Pon2 (paraoxonase 2)
- Scrn3 (secernin 3)
- Trp53inp1 (transformation related protein 53 inducible nuclear protein 1)
- Nr4a1 (nuclear receptor subfamily 4, group A, member 1)
- Scarb1 (scavenger receptor class B, member 1)
- Arhgef39 (Rho guanine nucleotide exchange factor 39)
- Tcn2 (transcobalamin 2)
- Slc35f1 (solute carrier family 35, member F1)
- Csrp1 (cysteine and glycine-rich protein 1)
- Klhl2 (kelch-like 2, Mayven)
- Rnf182 (ring finger protein 182)
- Pde4b (phosphodiesterase 4B, cAMP specific)
- Pou4f1 (POU domain, class 4, transcription factor 1)
- Gramd4 (GRAM domain containing 4)
- Ddit4l (DNA-damage-inducible transcript 4-like)
- AI467606 (expressed sequence AI467606)
- Dcbld1 (discoidin, CUB and LCCL domain containing 1)
- Cd24a (CD24a antigen)
- Vopp1 (vesicular, overexpressed in cancer, prosurvival protein 1)
- Celf4 (CUGBP, Elav-like family member 4)
- Tcim (transcriptional and immune response regulator)
- Cadps2 (Ca2+-dependent activator protein for secretion 2)
- 1500015A07Rik (RIKEN cDNA 1500015A07 gene)
- Dnah11 (dynein, axonemal, heavy chain 11)
- E2f2 (E2F transcription factor 2)
- Tmem278 (transmembrane protein 278)
- Egr1 (early growth response 1)
- Tnfrsf1a (tumor necrosis factor receptor superfamily, member 1a)
- Cd80 (CD80 antigen)
- Tmem209 (transmembrane protein 209)
- Rnf145 (ring finger protein 145)
- Pln (phospholamban)
- F2r (coagulation factor II thrombin receptor)
- Aaas (achalasia, adrenocortical insufficiency, alacrimia)
- Fbxo33 (F-box protein 33)
- Slc16a6 (solute carrier family 16 (monocarboxylic acid transporters), member 6)
- Cerk (ceramide kinase)
- Sting1 (stimulator of interferon response cGAMP interactor 1)
- Ifitm3 (interferon induced transmembrane protein 3)
- Cpt1c (carnitine palmitoyltransferase 1c)
- Mcm2 (minichromosome maintenance complex component 2)
- Mfsd6 (major facilitator superfamily domain containing 6)
- Ppm1h (protein phosphatase 1H (PP2C domain containing))
- Ptp4a1 (protein tyrosine phosphatase 4a1)
- Cep170b (centrosomal protein 170B)
- Cln6 (ceroid-lipofuscinosis, neuronal 6)
- C9orf72 (C9orf72, member of C9orf72-SMCR8 complex)
- Irs2 (insulin receptor substrate 2)
- Arap2 (ArfGAP with RhoGAP domain, ankyrin repeat and PH domain 2)
- Klhl42 (kelch-like 42)
- Dusp1 (dual specificity phosphatase 1)
- Rdh10 (retinol dehydrogenase 10 (all-trans))
- Susd6 (sushi domain containing 6)
- Bnip3l (BCL2/adenovirus E1B interacting protein 3-like)
- Gnai1 (G protein subunit alpha i1)
- H2bc21 (H2B clustered histone 21)
- Arxes2 (adipocyte-related X-chromosome expressed sequence 2)
- Cp (ceruloplasmin)
- Nedd9 (neural precursor cell expressed, developmentally down-regulated gene 9)
- Gpnmb (glycoprotein (transmembrane) nmb)
- Tgfbr2 (transforming growth factor, beta receptor II)
- Litaf (LPS-induced TN factor)
- Slc35g1 (solute carrier family 35, member G1)
- Btg2 (BTG anti-proliferation factor 2)
- Tns2 (tensin 2)
- Prim1 (DNA primase, p49 subunit)
- Fas (Fas cell surface death receptor)
- Lmo2 (LIM domain only 2)
- Tmtc1 (transmembrane and tetratricopeptide repeat containing 1)
- Tspan4 (tetraspanin 4)
- Btbd3 (BTB domain containing 3)
- Rab13 (RAB13, member RAS oncogene family)
- BC030336
- Atp11c (ATPase, class VI, type 11C)
- Lrrc73 (leucine rich repeat containing 73)
- Hoatz (HOATZ cilia and flagella associated protein)
- Nrcam (neuronal cell adhesion molecule)
- Frrs1 (ferric-chelate reductase 1)
- Gpr176 (G protein-coupled receptor 176)
- Lnx2 (ligand of numb-protein X 2)
- Vsig10 (V-set and immunoglobulin domain containing 10)
- Shisa5 (shisa family member 5)
- Lrrc1 (leucine rich repeat containing 1)
- Cdr2l (cerebellar degeneration-related protein 2-like)
- 9230114K14Rik (RIKEN cDNA 9230114K14 gene)
- Ppargc1a (peroxisome proliferative activated receptor, gamma, coactivator 1 alpha)
- Cyp4v3 (cytochrome P450, family 4, subfamily v, polypeptide 3)
- Slc19a2 (solute carrier family 19 (thiamine transporter), member 2)
- Vwc2 (von Willebrand factor C domain containing 2)
- LHFP
- Rock2 (Rho-associated coiled-coil containing protein kinase 2)
- Cd82 (CD82 antigen)
- Dcxr (dicarbonyl L-xylulose reductase)
- Lbr (lamin B receptor)
- Zfp217 (zinc finger protein 217)
- Mcub (mitochondrial calcium uniporter dominant negative beta subunit)
- Camk2n2 (calcium/calmodulin-dependent protein kinase II inhibitor 2)
- Man2a1 (mannosidase 2, alpha 1)
- Tmem63a (transmembrane protein 63a)
- Cldn12 (claudin 12)
- Rap2a (RAS related protein 2a)
- Apaf1 (apoptotic peptidase activating factor 1)
